Organism: Homo sapiens
Source: Enrichr library LINCS L1000 Chem Pert
Set type: genes differentially expressed after treatment with a drug or compound
Resource: https://clue.io/

Up-regulated or higher (91):
ATF3, AZIN1, BZW2, CCL20, CCN2, CCNL1, CD55, CDKN1A, CLDN4, CPM, CSRP1, CTSK, DENND2D, DEPP1, DEPTOR, DUSP1, DUSP4, EDN1, ELF3, EMP1, EZR, F2RL1, FHL2, FKBP14, FOXO3,
GADD45A, GADD45B, GDF15, GEM, GPRC5A, GRAMD2B, GRB7, HBP1, HMOX1, HOXC10, IER3, JMJD6, JUN, KDM3A, KLF4, KLF6, LDLR, LOC100499177, LRRFIP1, MAFF, MET, MFAP5, MGLL, MLPH, MT1E,
MT1F, MT1G, MT1H, MT1HL1, MT1X, MT2A, NEAT1, NET1, OXSR1, PER1, PLIN2, PMEPA1, RAB25, RAP1GAP, RGS1, RHOB, RND3, RSRP1, SAT1, SATB1, SCYL3, SFRP4, SLC35A3, SPAG9, SPTLC2,
STX1A, SYBU, TAF1D, TCIM, TES, TGFA, TICAM1, TMC5, TNFAIP3, TOM1L1, TSC22D3, TUFT1, UAP1, WEE1, WSB1, ZFP36

Down-regulated or lower (76):
ABCD3, AGT, ALB, ALDH1A1, ALDH3A2, AQP3, CALML3, CAMK2N1, CCND1, CCND2, CD14, CDC20, CDC25A, CEACAM1, CHGB, CKB, CLCA4, COL4A5, COL4A6, CORO1A, CPB1, CPE, CX3CR1, CYP4B1, DHRS2,
FASTKD5, FGFR3, FGL2, FLRT3, FOLR1, GATA2, GJA1, GPRC5B, GPX3, GSTA1, HOXA5, IDH1, IGHM, IGKV1-5, JAG1, JCHAIN, KRT5, LAPTM4B, LPAR6, LSP1, LTF, MATN2, MBOAT7, MNDA, NES,
NPY1R, NR2F6, PCP4, PDZK1, PEG10, PEG3, PFN2, PLK1, PNMA8A, POLR2I, RBP1, RHOBTB3, SCGB1A1, SELENOP, SLC27A2, SLC6A8, SNAP25, SPP1, SUB1, TAX1BP3, TNFSF10, UBE2S, UQCRFS1, VSNL1, WT1,
YWHAE

Set: LJP006 SKBR3 3H-GSK-2126458-10
